Gene list: BW-B70C
Species: Homo sapiens
Database: Enrichr library LINCS L1000 Chem Pert Consensus Sigs
Set type: genes differentially expressed after treatment with a drug or compound
Resource: https://maayanlab.cloud/sigcom-lincs/#/Download

Up-regulated or higher (248):
ABCC3, ABCC5, ABL1, ACAN, ACKR3, ACOX1, ADH1C, ADIRF, ADORA2B, AGR2, AK4, AKR1B10, AKR1C1, AKR1C2, AKR1C3, AOC1, APLP2, ASS1, ATP1A1, ATP2B1, ATP6AP2, ATP9A, BASP1, BCL2A1, BEX1,
BHLHE41, BMP2, CA12, CA2, CCL22, CCNB1, CD40, CD58, CD9, CDH1, CDH17, CEACAM5, CEACAM6, CEACAM7, CFD, CHMP4A, CHST2, CLCA4, CMAS, CMPK1, CNIH4, CPT1A, CRYBG1, CTSB, CTSE,
CXCL5, CYBA, CYP1B1, DDIT4, DDX3X, DHRS3, DLD, DNAJC12, DPY19L4, DSP, DUOX2, EFHD2, EGR3, ENO2, EPS8, FA2H, FABP1, FBLN1, FBP1, FCGBP, FDX1, FGFR1, FOXA1, FOXF1, FOXG1,
FSCN1, FTH1, FZD5, GABRE, GALNT12, GEM, GNE, GNG11, GOLPH3L, GPD1L, GPR137B, GPRC5A, GPX2, GREM1, GSE1, GSPT2, HAT1, HBB, HEXB, HEY1, HMG20B, HMGA1, HMOX1, HNMT, HSD11B1,
HSD11B2, HSD17B11, HSD17B2, IDH1, IGFBP2, IGFBP5, IL6, IL7R, INA, INAVA, INSIG1, ITGAV, ITM2C, ITPR1, JCHAIN, JMJD6, JOSD1, JUP, KCNN4, KRT19, KRT7, KRT8, KYNU, LAMB1, LBH,
LEFTY1, LGALS3, LGALS4, LIMCH1, LRP4, LTBP3, LXN, LY75, LYPLA1, MAOA, MDK, MLPH, MMD, MMP12, MREG, MS4A12, MUC4, MUC5B, MXRA5, MYH11, NDRG1, NMRK1, NPTX2, NPY1R, NQO1,
NRIP1, NRN1, NRP1, NTRK2, OLFM1, PARM1, PBLD, PCSK1, PDE10A, PDE1A, PDGFRA, PDIA3, PENK, PFKL, PFKP, PITX1, PLAT, PLAUR, PLCB1, PLEKHA5, PLIN2, PNMA1, POLD4, POU2AF1, PRPS2,
PSAP, PSD3, PTGES, PTGS2, PTPRN2, PTPRO, PYGB, RAB13, RAD23B, RAP2A, RBM47, RCAN2, RFK, RNF128, ROBO1, RTN1, SATB2, SCD, SCN3A, SCNN1A, SCPEP1, SDC4, SEMA5A, SERPINA1, SERPINB1,
SERPINB6, SIK1, SLC1A1, SLC26A3, SLC2A3, SLC39A8, SLC4A4, SLIT3, SMAGP, SPINK1, SPINT2, SPRY2, SQOR, SRGN, STS, STX1A, SULF1, SULT1C2, TBC1D31, TBC1D9, TBL1XR1, TCAF1, TCF7, TCIM, TDP2,
TFF1, TFPI, TFPI2, TM9SF3, TMPRSS4, TNFAIP8, TOB1, TOX3, TP63, TPBG, TPD52, TPD52L1, TRIM2, TSC22D1, TSKU, TSPAN13, TSPAN8, TST, UPK1B, VDR, VEGFA, WIF1, ZBTB10

Down-regulated or lower (241):
IFI27, FLG, FXYD5, IFRD2, FXYD1, ZBBX, ELANE, CAVIN1, ARHGDIB, DLC1, JUN, TCL1A, EIF5A, CCN2, AKAP8L, MOSPD1, TNNC2, NDUFAF3, MRTO4, FOLR1, VNN1, TENT5A, LTF, DSC1, PXDN,
CNN3, PLCB3, PELI1, CITED2, FAM216A, SCGB1D2, PODXL, LRIG1, FABP6, ID4, SPARC, PSORS1C2, FMO2, ILK, DNAJB2, PNO1, S100A7, TNNT1, HOXB2, TMEM131L, ABLIM1, FILIP1L, PSMD2, IFITM3, ISG15,
P3H2, CLDN10, STIMATE, HBS1L, PLK2, TEX261, SERPINB2, RFTN1, CYB5R1, CHAC1, CDSN, FMO1, BIK, TPPP3, RPS6KA2, RTN2, AZGP1, CST6, FST, MYH3, CCDC86, VTCN1, MFAP2, RUVBL2, CSRP1,
DIPK1A, ABCE1, SSR3, TCTA, KLK8, CDK2AP1, BBOX1, KANK1, TTN, PMM2, KRT23, LCE2B, DES, FKBP14, BCAT1, TNNC1, CALD1, LILRA4, QPRT, PEA15, ADGRA3, TUFT1, SLPI, KLK5, KRT5,
MYOZ2, MOK, FABP7, CDC45, STUB1, CKM, ACTA1, SPATS2L, KLK11, ARG1, OSR2, POLR2L, WASHC4, RBP1, AGT, TRIB3, USP13, FZD2, YTHDF1, CAVIN3, PSAT1, ADRB2, KLHL41, CD36, ASPN,
KLK10, BIN1, LCN2, REEP1, CPA4, ZIC1, AQP3, COL10A1, ZNF586, PEX3, ERAP2, RSAD2, DICER1, MEIS2, GADD45B, TNNI1, SRPX, OXA1L, RBMS1, HERC5, HEBP2, CCN1, EMX2, MEIS1, DMD,
POLD2, TNFRSF12A, GPATCH8, ACTG2, GMPR, PRPS1, TGFBR2, C1QTNF3, NADK, REV3L, CASP2, MGLL, WT1, TYRP1, MAOB, LGALSL, AMOTL2, TUBA4B, IGF2BP3, KLK7, MYL1, HAL, HOPX, INHBB, TRIM22,
KAZN, NEFM, CALML5, DSG1, LEF1, KRT2, DDX21, IFITM2, SLC7A6, CDS1, GYG1, TAGLN, ORM1, TRMT11, PLS3, CALB2, S100A12, KLF6, PAWR, DUS1L, SERPINA5, BSPRY, DNAAF1, PPP1R15A, ANXA3,
LRRC17, HOXB6, MYBPC2, COL9A3, PDZD2, HPSE, HP, SMARCD3, IGLL1, KRT16, BNC2, MCM10, SNRPA1, PALMD, CREB3L2, LPIN1, ECM1, ARHGAP29, PDLIM2, STK10, KLHL21, SRM, NUSAP1, HOMER3, EDN1,
COG2, RHOB, RASGRP2, POLR2I, SCGB2A1, MTRR, PLSCR3, C6, SNRK, PFN2, COL11A1, NXN, HSPB8, FOSL1, PUM3, AK1
